Gene set: CRCGN012_HEPG2_24H:F02
Species: Homo sapiens
Database: Harmonizome dataset Carcinogenome Chemical Perturbation Carcinogenicity Signatures
Description: budesonide 10.68 um perturbation at 24 h in HEPG2 (Carcinogenome)
Set type: small molecule perturbation
Association: gene-small molecule perturbation associations by differential expression of gene following small molecule perturbation
Measurement: gene expression by L1000 assay

Increased expression (26):
- CSK (C-terminal Src kinase)
- NUDT9 (nudix hydrolase 9)
- PNKP (polynucleotide kinase 3'-phosphatase)
- JADE2 (jade family PHD finger 2)
- RPP38 (ribonuclease P/MRP subunit p38)
- ST3GAL5 (ST3 beta-galactoside alpha-2,3-sialyltransferase 5)
- PPP1R13B (protein phosphatase 1 regulatory subunit 13B)
- ANO1 (anoctamin 1)
- HERC6 (HECT and RLD domain containing E3 ubiquitin protein ligase family member 6)
- MYLK (myosin light chain kinase)
- H2BC12 (H2B clustered histone 12)
- NR1H2 (nuclear receptor subfamily 1 group H member 2)
- ABCC5 (ATP binding cassette subfamily C member 5)
- NFKBIA (NFKB inhibitor alpha)
- NOSIP (nitric oxide synthase interacting protein)
- NOTCH1 (notch receptor 1)
- DDIT4 (DNA damage inducible transcript 4)
- ADRB2 (adrenoceptor beta 2)
- E2F2 (E2F transcription factor 2)
- CYCS (cytochrome c, somatic)
- GSTT2B (glutathione S-transferase theta 2B)
- PTOV1 (PTOV1 extended AT-hook containing adaptor protein)
- MLLT11 (MLLT11 transcription factor 7 cofactor)
- KIFBP (kinesin family binding protein)
- BZW2 (basic leucine zipper and W2 domains 2)
- GPER1 (G protein-coupled estrogen receptor 1)

Decreased expression (40):
NT5DC2, IARS2, PCNA, CCNB1, ARID5B, RBM15B, RFC2, KDM3A, PLEKHJ1, CDC20, COG2, ST6GALNAC2, DSG2, MAP7, MRPS2, DNM1L, CNDP2, ADI1, LYPLA1, MAPK13, B4GALT2, LDHD, GNA11, B4GAT1, EDN1,
GNAS, DNAJB6, TRMT2A, ATP6V1D, ZW10, KIAA1614, SOX4, SCAND1, IFRD2, ANXA1, PRPF4, GJC2, CD58, MMP24-AS1-EDEM2, TRIB2
